Set: CPC004 HCC515 24H-triciribine-10.0
Species: Homo sapiens
Database: Enrichr library LINCS L1000 Chem Pert
Set type: genes differentially expressed after treatment with a drug or compound
Resource: https://clue.io/

Up-regulated or higher (145):
DUSP6, PROM1, LOXL2, ING1, DNAJB4, PSORS1C2, ST3GAL6, ECPAS, ZWILCH, HTR5A, TCTN1, APOOL, ORC1, PID1, DUSP11, FAM234B, CEP76, POU4F2, INTS9, PCBD1, MAN2B1, HYAL4, NPR3, NASP, KIF25,
RIPOR1, KLHL9, RASA1, CDC14B, PEBP1, CCDC144A, NPR2, ASCL1, EPS8, ZRSR2, ITGA8, NUP188, ADAM28, NSDHL, ETAA1, DPF2, HNRNPH2, ITGB1BP1, TBC1D1, CDKN2A, IFNA2, CASD1, COPS8, OSBPL7, CUL5,
ITGB3, ADCY9, RBM48, PPFIBP2, NPBWR2, CCNB2, DAPK1, GNB1L, ASIC2, TAF1D, PPIL2, ARHGAP19, APOBEC3A, EZH2, AP2S1, ATP6V0A1, APEH, PLS1, HLA-DRA, MOG, GGCX, ADRA1A, ID4, OSM, CPSF4,
DYNC1LI2, FBXO11, EI24, HNRNPA3, AGER, ZWINT, RB1, RBPMS, CPD, KDM3A, NPRL3, LOX, MAPK1IP1L, KAZN, C1QB, C1QA, WASHC3, C2CD5, LSM14A, CYP2W1, CCDC30, BAIAP2, ADCYAP1, PMP22, ENPP1,
GNL3L, CDC14A, IL16, IPO9, GRIN1, KCNK5, BTF3P11, PPIA, PNP, ITGA4, CYP1A2, ADCY2, GNAI1, IGHM, APOBEC3B, NCR1, INF2, NRIP3, OR10J1, YME1L1, ADGRG1, ALMS1, GREB1, CAPN10, POLR2I,
POU4F3, TM4SF1, ABHD6, FUBP1, DBI, TXNRD1, COL4A3, COPS7B, IL6ST, MYCBP2, GFUS, KLHL35, WSB1, SOS2, MARS1, DLD, INO80B, CRYGB, F3, DNMT1

Down-regulated or lower (73):
- GREM2 (gremlin 2, DAN family BMP antagonist)
- DNAAF2 (dynein axonemal assembly factor 2)
- CALU (calumenin)
- AIMP2 (aminoacyl tRNA synthetase complex interacting multifunctional protein 2)
- ATP6V1D (ATPase H+ transporting V1 subunit D)
- HLA-DMA (major histocompatibility complex, class II, DM alpha)
- ANKRA2 (ankyrin repeat family A member 2)
- PRKD2 (protein kinase D2)
- ZNF862 (zinc finger protein 862)
- EPHA7 (EPH receptor A7)
- BBX (BBX high mobility group box domain containing)
- BMP2K (BMP2 inducible kinase)
- CD86 (CD86 molecule)
- AP1M2 (adaptor related protein complex 1 subunit mu 2)
- IDH2 (isocitrate dehydrogenase (NADP(+)) 2)
- GCG (glucagon)
- ZNF91 (zinc finger protein 91)
- DPY19L2P2 (DPY19L2 pseudogene 2)
- INVS (inversin)
- PTK2 (protein tyrosine kinase 2)
- CD24 (CD24 molecule)
- ADK (adenosine kinase)
- RNF34 (ring finger protein 34)
- ZNF79 (zinc finger protein 79)
- HAT1 (histone acetyltransferase 1)
- CHRNG (cholinergic receptor nicotinic gamma subunit)
- SZRD1 (SUZ RNA binding domain containing 1)
- ZMIZ1 (zinc finger MIZ-type containing 1)
- DNASE1L1 (deoxyribonuclease 1 like 1)
- TNFRSF4 (TNF receptor superfamily member 4)
- H2AC11 (H2A clustered histone 11)
- GRAMD1C (GRAM domain containing 1C)
- ATAD3A (ATPase family AAA domain containing 3A)
- ANO2 (anoctamin 2)
- CREBZF (CREB/ATF bZIP transcription factor)
- CCDC40 (coiled-coil domain 40 molecular ruler complex subunit)
- EXO5 (exonuclease 5)
- SEL1L3 (SEL1L family member 3)
- HCN2 (hyperpolarization activated cyclic nucleotide gated potassium and sodium channel 2)
- HADHA (hydroxyacyl-CoA dehydrogenase trifunctional multienzyme complex subunit alpha)
- DDX27 (DEAD-box helicase 27)
- APOOL (apolipoprotein O like)
- PSMB1 (proteasome 20S subunit beta 1)
- C6orf62 (chromosome 6 open reading frame 62)
- EHD2 (EH domain containing 2)
- RASGRF1 (Ras protein specific guanine nucleotide releasing factor 1)
- BEX4 (brain expressed X-linked 4)
- GOLM1 (golgi membrane protein 1)
- DCPS (decapping enzyme, scavenger)
- UTP25 (UTP25 small subunit processome component)
- ARL4C (ARF like GTPase 4C)
- CTTN (cortactin)
- PPP1R17 (protein phosphatase 1 regulatory subunit 17)
- BHMT2 (betaine--homocysteine S-methyltransferase 2)
- CAPRIN2 (caprin family member 2)
- GNRHR (gonadotropin releasing hormone receptor)
- FERMT2 (FERM domain containing kindlin 2)
- ADSS2 (adenylosuccinate synthase 2)
- HDHD5 (haloacid dehalogenase like hydrolase domain containing 5)
- TADA3 (transcriptional adaptor 3)
- DPYD (dihydropyrimidine dehydrogenase)
- LDLRAD4 (low density lipoprotein receptor class A domain containing 4)
- BABAM2 (BRISC and BRCA1 A complex member 2)
- CCDC33 (coiled-coil domain containing 33)
- AP3S2 (adaptor related protein complex 3 subunit sigma 2)
- HMGCS1 (3-hydroxy-3-methylglutaryl-CoA synthase 1)
- CSPG4 (chondroitin sulfate proteoglycan 4)
- NENF (neudesin neurotrophic factor)
- LINC01565 (long independently transcribed non-coding RNA 1565)
- KNOP1 (lysine rich nucleolar protein 1)
- NOP14-AS1 (NOP14 antisense RNA 1)
- ATP6V1E1 (ATPase H+ transporting V1 subunit E1)
- DRD1 (dopamine receptor D1)
